# TAK-733_A549

Organism: Homo sapiens
Source: Harmonizome dataset Tahoe Therapeutics Tahoe 100M Perturbation Atlas
Set type: drug perturbation
Association: gene-drug perturbation associations by differential expression of gene following drug perturbation
Measurement: gene expression by RNA-seq

TAK-733 perturbation in A549 cell line (Tahoe Therapeutics)

Increased expression (100):
SPTBN1, CRIM1, ARHGAP26, ACTG1, SMAD3, MYH9, TBC1D8, PDE10A, PLEC, FAM107B, IGF1R, AKAP12, NFE2L2, EEF2, PABPC1, TXNRD1, TIPARP, NR3C1, CA12, FLNA, PDE4D, SLC35F3, HNRNPA1, NPAS2, TNIP1,
ALCAM, LIMCH1, CSGALNACT1, HSP90AA1, DSTN, AOPEP, EGFR, IMMP2L, MYOF, PALLD, EXT1, TRIO, ANXA2, LDHA, HSP90AB1, NDRG1, POTEF, PCSK5, LMO7, HUWE1, SIPA1L3, BNIP3L, PPP1R15A, CA8, UBASH3B,
NCEH1, AHNAK2, HIVEP2, HSPA8, LAMC1, HERC4, FA2H, TMEM156, RNF213, TOP2A, LPP, MKI67, MLLT3, DYNC1H1, DOCK5, LOC102724023, LOC112694756, ASPH, BICC1, SHB, KIRREL3, AHNAK, PTPRM, PITPNC1, AXL,
HSPD1, EIF4G2, PTPRF, MYO1E, SEPTIN9, KRT7, SLC7A5, HIPK2, MYO10, YWHAE, SMYD3, LGR4, FAT1, RBPMS, NAV2, DST, SH3KBP1, SHANK2, ATP2A2, KRT81, KRT18, SGMS1, PKM, TNS3, BHLHE40

Decreased expression (100):
SERPINE1, CD55, VMP1, RTN4, MDM2, OSMR, ITGA2, IGFBP3, DUSP5, EGR1, RPS6, EFNA5, MCL1, RPS19, MT2A, HIF1A, PTGS2, RPLP1, DCBLD2, GOLGA4, PTPN12, CXCL8, PTMA, RIN2, SMURF2,
GPCPD1, S100A6, RASA2, ABL2, FGD6, PAPPA, RAP1B, NPC1, HMGA2, SPAG9, SLC38A1, RPL37A, NAMPT, TMSB10, VCL, RPLP2, NABP1, TNFRSF10B, ARHGAP5, FBXO11, RND3, TANC2, RPS16, EHBP1, KDM7A,
ZFC3H1, CEP95, RPS24, DDX60L, SYAP1, SLCO1B3, USP34, FNDC3A, TOP1, SRP54, RIGI, NRIP1, ARID4B, RPL35A, KPNA4, TFPI, ELL2, ARF4, SOS2, RBM25, ZFP36L1, FRMD6, UBAP1, PNPT1, RAB5A,
ARL4C, TMEM165, PLAUR, TBK1, SMURF1, HELZ, VEZT, HSPA5, GOSR1, BMAL2, FTH1, RAB1A, HM13, HMGA1, COPA, ANXA5, ACSL3, PPFIBP1, SUCO, NF1, DENND4A, RPL12, ZFP36, RPS14, RPL31
